# CLOCK MUT MOUSE GSE454 CREEDSID GENE 1530

Organism: Mus musculus
Source: Enrichr library TF Perturbations Followed by Expression
Set type: genes differentially expressed after knockdown, knockout, mutation or overexpression of the named gene
Resource: http://www.ncbi.nlm.nih.gov/geo/

Up-regulated or higher (218):
Alas2, Gstk1, Cstb, Maged1, Uros, Cfhr1, Cebpb, Bhmt, Asgr2, Ap3m1, Cops9, Sec61g, Mrpl30, Rps5, Htatip2, Pemt, Aifm1, Cryz, Timm23, Mocs2, Hsd17b2, Enpp2, Apoc2, Stx2, Snrpd2,
Socs2, Mcfd2, Tuft1, Hgfac, Spryd4, Fggy, Cox7b, Ndufb11, Mrpl27, Atp5f1c, Otc, Rpl7, Hao2, Hrg, Sod2, Mrpl23, Prodh2, Cnpy2, Bhmt2, Rbbp7, Lamtor5, Tmem176a, Ndufab1, Mfsd1, Ndfip1,
Qdpr, Cpox, Mbl2, Me1, Dscaml1, Gjb1, Adipor2, Rbp1, Mia2, Vps28, Chchd3, Rundc3a, Fabp5, Suclg1, Tat, Sptssa, Rpl36, Fhit, Entpd4, Ndufb3, Sh3pxd2a, Rpl3, Selenos, Cox7a2, Polr2k,
ADH1A, Higd2a, Pcbd1, Vmp1, Tmco1, Apcs, Gamt, Ndufs3, Hoxd9, Nit2, Glrx, G6pc1, Htra2, Psen2, Ran, Htr5a, Rpl22l1, Mgst1, Sec61b, Mpp1, GUCY2EP, Ppib, Gps1, Fermt2, Dcn,
Tmem150a, Ctsh, Samd10, Cox16, Rpl13, Phlda1, Retreg1, Hagh, Asic2, F13b, Ndufb9, Rpl23a, Plpp3, Aqp8, Osbpl1a, Vps51, Gstm3, Prxl2a, Tfpi2, C4bp, Atp6v0b, C9, Cpn1, Uqcrc2, Idi1,
Sar1b, H2af-ps2, Nr1h4, Ccnl2, Rsrp1, Uqcrb, Acot13, Sec11c, Ech1, Fdft1, Ethe1, Sat1, Cox4i1, Elovl1, Nhp2, B3galt2, F10, Msmo1, Chrna1, Trim43b, Lonp2, Thrsp, Serpind1, Uqcrh, Rab18,
Hspbp1, Vps41, Mrap, Ggnbp1, Ocel1, Elovl5, Ddc, Rida, Chuk, Etfdh, Rpl10a, Meig1, Rnf181, Lactb2, Azgp1, Bckdhb, Gas2, Lpl, Afm, Tmem59, Sigmar1, Pcbd2, Ugt1a10, Gng5, Orm1,
Cela1, Rps27a, Acsl5, Hp, Eci1, Hpgd, Gclc, Elovl2, Aldh9a1, Ehhadh, Lbp, Mrpl13, Gstm2, Rad51b, Tpmt, Coq3, Dld, Srsf5, Adh4, Vtn, Ropn1l, Upp2, Agxt, Plbd1, H3c3, Srsf2,
Cish, Rtn4, Hspe1, Hmgcs1, Lipc, Mcee, Aadat, MT2A, Pgrmc1, Gclm, Alad, Scarb1, Gpatch2, Pipox, Hk1, Hpcal1, Fabp2

Down-regulated or lower (299):
Aadac, Aamp, Aars1, Abcc2, Abce1, Acaa2, Actb, Actg1, Acy3, Adi1, Ahcy, Ahsg, Ak4, Akt2, Aldh3a2, Aldoa, Aldob, Aplp2, Apoa4, Apob, Apoc1, Apoh, Aqp9, Arf4, Arf5,
Por, Arhgdia, Arl5a, Arpc3, Arpc4, Ass1, Atf5, Atp1a1, Atp6v1h, Aup1, Azin1, Bag3, Bcl6, Bsg, C1qc, Camk2b, Cant1, Cct4, Cd74, Cd99, Cdhr5, Cdk2ap2, Cdkn3, Chchd7, Chd4,
Chp1, Chpt1, Chtf8, Cited2, Clec4f, Cltc, Cog6, Col9a1, Colgalt1, Comt, Copa, Cox6a1, Cox7c, Cps1, Cpt1a, Creld2, Csde1, Csnk1g2, Cst3, Cuta, Cyp2e1, Cyp7b1, Dhrs4, Dio1, Dnaja1,
Dnajc3, Drap1, Dsg2, Dstn, Dxo, Dynll1, Dynll2, Edem2, Eef1d, Eef2, Efna1, Egfl8, Egfr, Eif3g, Eif4a3, Eif5, Elavl1, Elovl6, Emd, Entpd5, Epn1, Errfi1, Faah, Fbl, Fkbp1a,
Fkbp2, Flii, Fmo5, Fn1, Foxa3, Furin, G0s2, Gcsh, Glul, Gm2a, Gnai3, Gnmt, Gorasp2, Gpd1, Gpld1, Gpx3, Grina, Gsk3a, Gstm1, Gtpbp4, Guk1, H1f2, Hdgf, Hdlbp, Hes6,
Hint2, Hmgcs2, Hnrnpm, Hpx, Hsd17b11, Hsd17b12, Hsp90b1, Hspa1b, Hsph1, Dap, Ifi27, Itih3, Jak1, Kif20a, Krtap5-1, Lamp1, Laptm4a, Litaf, Lmo7, Lpgat1, Lrpprc, Lrrc58, Lrrc59, Ltbr, Ly6e,
Man2a1, Manf, Map1lc3a, Mbd6, Mcl1, Mdh2, Mid1ip1, Mif4gd, Mrfap1, Mrpl28, Mrps34, Psap, Mxd4, Myl12a, Naa60, Ndufa6, Ndufs2, Nherf1, Nipsnap1, Nisch, Nnmt, Nnt, Nr1h3, Nrep, Nucleolin,
Nudcd2, Ogdh, Orm2, Pcbp1, Pcbp2, Pcsk6, Pdha1, Pdia3, Perp, Pex11a, Pex6, Pigr, Pigt, Plg, Plin2, Ppia, Ppm1a, Ppp3r1, Prdx1, Prkacb, Prkcsh, Prnp, Psca, Psmd11, Pthlh,
Ptp4a1, Ptp4a2, Rab5c, Rab8a, Rai1, Raly, Rasgrp2, Rcan1, Reep6, Retreg2, Rhoa, Rnasek, Rnf10, Rnf149, Rpl19, Rpl34, Rpl8, Rplp0, Rps2, Rsph1, S100a13, Samm50, Sardh, Sc5d, Scamp3,
Scx, Sec11a, Sec13, Sec16a, Sec23b, Sec24c, Sec31a, Sec61a1, Serinc1, Serp1, Sftpb, Sh3d19, Siah2, Skp1, Slc25a19, Slc25a25, Slc25a39, Slc25a47, Slc26a1, Slc35b1, Slc35d1, Slc37a4, Slc39a7, Slc52a2, Slc66a2,
Slc6a13, Snap47, Snx3, Sod1, Xdh, Sqstm1, Srm, Srp9, Ssr3, Stim1, Surf4, Taf10, Thrap3, Tkt, Tlcd4, Tle5, Tmed2, Tmed9, Tmem14c, Tmem205, Tmem234, Tmod3, Tmsb4x, Tnpo3, Tomm7,
Tpp1, Tpt1, Tradd, Tram1, Trappc3, Trim28, Tsc22d1, Tspan4, Tspo, Tysnd1, U2af1, Ubap1, Ubb, Ube2l3, Ubqln1, Uqcr10, Usp10, Usp2, Vamp8, Vnn3, Wbp1l, Wdr83os, Yipf1, Ywhaz

Study: GSE454
